BRD-A01346607_FLUMETHASONE_HCC515_24.0_h_10.0_um
Homo sapiens, Harmonizome dataset LINCS L1000 CMAP Signatures of Differentially Expressed Genes for Small Molecules

Set type: small molecule perturbation
Association: gene-small molecule associations by differential expression of gene following small molecule perturbation
Measurement: gene expression by L1000 assay

Increased expression (50):
1060P11.3, ACSL1, ALOX15B, CCL18, CCL20, CCND2, CP, CPM, CXCL13, CYB5A, DDX3Y, DUSP1, EFNA1, ENO1, FKBP5, GLS, GLUL, GSAP, IL6R, LTA4H, LTF, MAGEA3, MAGEA6, MAOA, MPO,
MPZL2, MUC1, MYC, NEAT1, NFKBIA, NNMT, ORM1, POU2AF1, RPS4Y1, S100A8, SERPINA3, SERPINF1, SFTPB, SFTPC, SMARCD2, SOD2, STAT3, TMT1A, TNFAIP3, TRIM22, TSC22D3, TXNIP, ZBTB16, ZFP36, ZNF589

Decreased expression (69):
- MARCKSL1 (MARCKS like 1)
- FLRT2 (fibronectin leucine rich transmembrane protein 2)
- CLEC2B (C-type lectin domain family 2 member B)
- BASP1 (brain abundant membrane attached signal protein 1)
- WT1 (WT1 transcription factor)
- GMPR (guanosine monophosphate reductase)
- HSPA1A (heat shock protein family A (Hsp70) member 1A)
- PTX3 (pentraxin 3)
- MYL9 (myosin light chain 9)
- NTS (neurotensin)
- FSTL1 (follistatin like 1)
- MDK (midkine)
- BTG3 (BTG anti-proliferation factor 3)
- TOX3 (TOX high mobility group box family member 3)
- PBX1 (PBX homeobox 1)
- NLGN4X (neuroligin 4 X-linked)
- ID1 (inhibitor of DNA binding 1)
- SYNJ2 (synaptojanin 2)
- SLC2A10 (solute carrier family 2 member 10)
- TFF1 (trefoil factor 1)
- MATN2 (matrilin 2)
- GNG11 (G protein subunit gamma 11)
- PHLDA1 (pleckstrin homology like domain family A member 1)
- HAT1 (histone acetyltransferase 1)
- COLEC12 (collectin subfamily member 12)
- COTL1 (coactosin like F-actin binding protein 1)
- SCGB2A1 (secretoglobin family 2A member 1)
- CADM1 (cell adhesion molecule 1)
- DLX2 (distal-less homeobox 2)
- AXL (AXL receptor tyrosine kinase)
- PSIP1 (PC4 and SRSF1 interacting protein 1)
- CRISP3 (cysteine rich secretory protein 3)
- LAPTM4B (lysosomal protein transmembrane 4 beta)
- DKK3 (dickkopf Wnt signaling pathway inhibitor 3)
- BEX1 (brain expressed X-linked 1)
- SERPINE2 (serpin family E member 2)
- TFF3 (trefoil factor 3)
- SPINK4 (serine peptidase inhibitor Kazal type 4)
- CYBRD1 (cytochrome b reductase 1)
- MARCKS (myristoylated alanine rich protein kinase C substrate)
- SQSTM1 (sequestosome 1)
- GTSE1 (G2 and S-phase expressed 1)
- RNASE1 (ribonuclease A family member 1, pancreatic)
- PTPRN2 (protein tyrosine phosphatase receptor type N2)
- TCN1 (transcobalamin 1)
- CTNNAL1 (catenin alpha like 1)
- IGFBP3 (insulin like growth factor binding protein 3)
- PBX3 (PBX homeobox 3)
- TPM1 (tropomyosin 1)
- COL4A2 (collagen type IV alpha 2 chain)
- MOK (MOK protein kinase)
- CDKN2C (cyclin dependent kinase inhibitor 2C)
- H1-10 (H1.10 linker histone)
- IGFBP6 (insulin like growth factor binding protein 6)
- TMSB15A (thymosin beta 15A)
- BHLHE41 (basic helix-loop-helix family member e41)
- PNMA1 (PNMA family member 1)
- HMG20B (high mobility group 20B)
- NPTX2 (neuronal pentraxin 2)
- TGFBI (transforming growth factor beta induced)
- STC1 (stanniocalcin 1)
- ARL4C (ARF like GTPase 4C)
- SMAD3 (SMAD family member 3)
- RHOC (ras homolog family member C)
- SPAG5 (sperm associated antigen 5)
- ANXA1 (annexin A1)
- PRKCA (protein kinase C alpha)
- SPOCK1 (SPARC (osteonectin), cwcv and kazal like domains proteoglycan 1)
- DCK (deoxycytidine kinase)
